Organism: Homo sapiens
Source: Harmonizome dataset LINCS L1000 CMAP Signatures of Differentially Expressed Genes for Small Molecules
Set type: small molecule perturbation
Association: gene-small molecule associations by differential expression of gene following small molecule perturbation
Measurement: gene expression by L1000 assay

Increased expression (114):
- ESR1 (estrogen receptor 1)
- TCTN1 (tectonic family member 1)
- ETS1 (ETS proto-oncogene 1, transcription factor)
- TM4SF4 (transmembrane 4 L six family member 4)
- HLA-DMB (major histocompatibility complex, class II, DM beta)
- CYP2E1 (cytochrome P450 family 2 subfamily E member 1)
- CTSS (cathepsin S)
- ID4 (inhibitor of DNA binding 4)
- MMP9 (matrix metallopeptidase 9)
- PLSCR4 (phospholipid scramblase 4)
- ITGBL1 (integrin subunit beta like 1)
- C1S (complement C1s)
- UGT2B28 (UDP glucuronosyltransferase family 2 member B28)
- MDFIC (MyoD family inhibitor domain containing)
- MXI1 (MAX interactor 1, dimerization protein)
- DSE (dermatan sulfate epimerase)
- VAV3 (vav guanine nucleotide exchange factor 3)
- PLK2 (polo like kinase 2)
- RAB26 (RAB26, member RAS oncogene family)
- ALDH1A3 (aldehyde dehydrogenase 1 family member A3)
- MCL1 (MCL1 apoptosis regulator, BCL2 family member)
- SERPING1 (serpin family G member 1)
- MKRN1 (makorin ring finger protein 1)
- GHR (growth hormone receptor)
- IRF9 (interferon regulatory factor 9)
- STC1 (stanniocalcin 1)
- CHI3L1 (chitinase 3 like 1)
- GOLGA8B (golgin A8 family member B)
- PLAAT4 (phospholipase A and acyltransferase 4)
- DPYD (dihydropyrimidine dehydrogenase)
- CHRDL1 (chordin like 1)
- MLXIP (MLX interacting protein)
- MFAP5 (microfibril associated protein 5)
- SLC26A2 (solute carrier family 26 member 2)
- ADGRL1 (adhesion G protein-coupled receptor L1)
- TXNL4B (thioredoxin like 4B)
- CCND2 (cyclin D2)
- TMEM45A (transmembrane protein 45A)
- ZBTB35 (zinc finger and BTB domain containing 35)
- EEF1AKMT3 (EEF1A lysine methyltransferase 3)
- LCN2 (lipocalin 2)
- SNAPC1 (small nuclear RNA activating complex polypeptide 1)
- PLPP2 (phospholipid phosphatase 2)
- TWIST1 (twist family bHLH transcription factor 1)
- GABRP (gamma-aminobutyric acid type A receptor subunit pi)
- KLF4 (KLF transcription factor 4)
- SPRY2 (sprouty RTK signaling antagonist 2)
- TNFAIP2 (TNF alpha induced protein 2)
- C1R (complement C1r)
- CFH (complement factor H)
- SNAI2 (snail family transcriptional repressor 2)
- DMD (dystrophin)
- PLAUR (plasminogen activator, urokinase receptor)
- LIMA1 (LIM domain and actin binding 1)
- SEMA3C (semaphorin 3C)
- ADAM28 (ADAM metallopeptidase domain 28)
- CDV3 (CDV3 homolog)
- ETV1 (ETS variant transcription factor 1)
- GC (GC vitamin D binding protein)
- RARRES1 (retinoic acid receptor responder 1)
- SORBS3 (sorbin and SH3 domain containing 3)
- GOLGA8A (golgin A8 family member A)
- HSP90B1 (heat shock protein 90 beta family member 1)
- EPCAM (epithelial cell adhesion molecule)
- MSX1 (msh homeobox 1)
- HOXC10 (homeobox C10)
- PCOLCE (procollagen C-endopeptidase enhancer)
- GFPT2 (glutamine--fructose-6-phosphate transaminase 2)
- LGMN (legumain)
- FCGBP (Fc gamma binding protein)
- MAP3K5 (mitogen-activated protein kinase kinase kinase 5)
- SAMHD1 (SAM and HD domain containing deoxynucleoside triphosphate triphosphohydrolase 1)
- CPM (carboxypeptidase M)
- TDO2 (tryptophan 2,3-dioxygenase)
- TSPAN31 (tetraspanin 31)
- SLC25A37 (solute carrier family 25 member 37)
- EGR1 (early growth response 1)
- FOXO3 (forkhead box O3)
- CA12 (carbonic anhydrase 12)
- GATA3 (GATA binding protein 3)
- HOMER1 (homer scaffold protein 1)
- LONP2 (lon peptidase 2, peroxisomal)
- TPM2 (tropomyosin 2)
- LYN (LYN proto-oncogene, Src family tyrosine kinase)
- RNF10 (ring finger protein 10)
- HDAC9 (histone deacetylase 9)
- MMP7 (matrix metallopeptidase 7)
- IL1R2 (interleukin 1 receptor type 2)
- RPL31 (ribosomal protein L31)
- LGALS9 (galectin 9)
- COTL1 (coactosin like F-actin binding protein 1)
- TNFSF10 (TNF superfamily member 10)
- IFI16 (interferon gamma inducible protein 16)
- ATP2B1 (ATPase plasma membrane Ca2+ transporting 1)
- PLBD1 (phospholipase B domain containing 1)
- FZD7 (frizzled class receptor 7)
- ENTPD4 (ectonucleoside triphosphate diphosphohydrolase 4)
- PFKM (phosphofructokinase, muscle)
- RAB29 (RAB29, member RAS oncogene family)
- SLC4A4 (solute carrier family 4 member 4)
- CCR2 (C-C motif chemokine receptor 2)
- F12 (coagulation factor XII)
- IL6ST (interleukin 6 cytokine family signal transducer)
- PRR7 (proline rich 7, synaptic)
- GTPBP8 (GTP binding protein 8)
- ANXA10 (annexin A10)
- HSPB8 (heat shock protein family B (small) member 8)
- PIGB (phosphatidylinositol glycan anchor biosynthesis class B)
- SLC1A3 (solute carrier family 1 member 3)
- DUSP10 (dual specificity phosphatase 10)
- IGFBP6 (insulin like growth factor binding protein 6)
- 1060P11.3
- SFRP4 (secreted frizzled related protein 4)
- OLFM4 (olfactomedin 4)

Decreased expression (137):
- PPIB (peptidylprolyl isomerase B)
- PFN1 (profilin 1)
- SMPDL3A (sphingomyelin phosphodiesterase acid like 3A)
- DCXR (dicarbonyl and L-xylulose reductase)
- CEACAM6 (CEA cell adhesion molecule 6)
- YTHDF1 (YTH N6-methyladenosine RNA binding protein F1)
- PRDX1 (peroxiredoxin 1)
- MSMO1 (methylsterol monooxygenase 1)
- EEF1D (eukaryotic translation elongation factor 1 delta)
- PSME1 (proteasome activator subunit 1)
- UQCRFS1 (ubiquinol-cytochrome c reductase, Rieske iron-sulfur polypeptide 1)
- CLTC (clathrin heavy chain)
- PSMA7 (proteasome 20S subunit alpha 7)
- FABP5 (fatty acid binding protein 5)
- VAT1 (vesicle amine transport 1)
- CD320 (CD320 molecule)
- DLK1 (delta like non-canonical Notch ligand 1)
- IGLL1 (immunoglobulin lambda like polypeptide 1)
- CDC42 (cell division cycle 42)
- FGFR3 (fibroblast growth factor receptor 3)
- TBCB (tubulin folding cofactor B)
- IDI1 (isopentenyl-diphosphate delta isomerase 1)
- PCNA (proliferating cell nuclear antigen)
- POLR1D (RNA polymerase I and III subunit D)
- ACAT1 (acetyl-CoA acetyltransferase 1)
- RPN2 (ribophorin II)
- BTG3 (BTG anti-proliferation factor 3)
- P4HB (prolyl 4-hydroxylase subunit beta)
- MRPL12 (mitochondrial ribosomal protein L12)
- APOC1 (apolipoprotein C1)
- PUF60 (poly(U) binding splicing factor 60)
- SLC25A5 (solute carrier family 25 member 5)
- S100P (S100 calcium binding protein P)
- SNRPD3 (small nuclear ribonucleoprotein D3 polypeptide)
- ARPP19 (cAMP regulated phosphoprotein 19)
- ID3 (inhibitor of DNA binding 3)
- SLC6A14 (solute carrier family 6 member 14)
- YIF1A (Yip1 interacting factor homolog A, membrane trafficking protein)
- TJP2 (tight junction protein 2)
- EBP (EBP cholestenol delta-isomerase)
- APEX1 (apurinic/apyrimidinic endodeoxyribonuclease 1)
- ENO1 (enolase 1)
- PRDX4 (peroxiredoxin 4)
- MIF (macrophage migration inhibitory factor)
- TXNL4A (thioredoxin like 4A)
- CADM1 (cell adhesion molecule 1)
- XBP1 (X-box binding protein 1)
- EPN2 (epsin 2)
- LSM7 (LSM7 homolog, U6 small nuclear RNA and mRNA degradation associated)
- IGFBP5 (insulin like growth factor binding protein 5)
- PYCR1 (pyrroline-5-carboxylate reductase 1)
- MAGED1 (MAGE family member D1)
- CD59 (CD59 molecule (CD59 blood group))
- MYH10 (myosin heavy chain 10)
- KDELR2 (KDEL endoplasmic reticulum protein retention receptor 2)
- JCHAIN (joining chain of multimeric IgA and IgM)
- RNASE1 (ribonuclease A family member 1, pancreatic)
- SFTPC (surfactant protein C)
- ETFB (electron transfer flavoprotein subunit beta)
- ALCAM (activated leukocyte cell adhesion molecule)
- PRDX2 (peroxiredoxin 2)
- CYB5A (cytochrome b5 type A)
- ALOX15B (arachidonate 15-lipoxygenase type B)
- MALL (mal, T cell differentiation protein like)
- SLC25A6 (solute carrier family 25 member 6)
- NME1 (NME/NM23 nucleoside diphosphate kinase 1)
- MRPS12 (mitochondrial ribosomal protein S12)
- HMGA2 (high mobility group AT-hook 2)
- CRLF1 (cytokine receptor like factor 1)
- SORL1 (sortilin related receptor 1)
- HSD17B12 (hydroxysteroid 17-beta dehydrogenase 12)
- GPI (glucose-6-phosphate isomerase)
- FTL (ferritin light chain)
- DPT (dermatopontin)
- PTK2 (protein tyrosine kinase 2)
- SC5D (sterol-C5-desaturase)
- TGFBI (transforming growth factor beta induced)
- RPS4Y1 (ribosomal protein S4 Y-linked 1)
- TM4SF1 (transmembrane 4 L six family member 1)
- EIF1AY (eukaryotic translation initiation factor 1A Y-linked)
- NEDD9 (neural precursor cell expressed, developmentally down-regulated 9)
- LAMP2 (lysosome associated membrane protein 2)
- CD24 (CD24 molecule)
- BCAT1 (branched chain amino acid transaminase 1)
- PNP (purine nucleoside phosphorylase)
- RPS21 (ribosomal protein S21)
- TGFBR2 (transforming growth factor beta receptor 2)
- TSPAN13 (tetraspanin 13)
- GNAS (GNAS complex locus)
- TUBB2A (tubulin beta 2A class IIa)
- RANBP1 (RAN binding protein 1)
- TGFBR3 (transforming growth factor beta receptor 3)
- FGG (fibrinogen gamma chain)
- IGLL3P (immunoglobulin lambda like polypeptide 3, pseudogene)
- CYFIP2 (cytoplasmic FMR1 interacting protein 2)
- MRPL57 (mitochondrial ribosomal protein L57)
- ZNF512B (zinc finger protein 512B)
- SCAND1 (SCAN domain containing 1)
- PTMA (prothymosin alpha)
- RDX (radixin)
- DHCR24 (24-dehydrocholesterol reductase)
- AKR7A2 (aldo-keto reductase family 7 member A2)
- COX7B (cytochrome c oxidase subunit 7B)
- RAN (RAN, member RAS oncogene family)
- G3BP1 (G3BP stress granule assembly factor 1)
- H2AZ2 (H2A.Z variant histone 2)
- ANXA3 (annexin A3)
- PGK1 (phosphoglycerate kinase 1)
- HOPX (HOP homeobox)
- FDPS (farnesyl diphosphate synthase)
- SELENOP (selenoprotein P)
- RGCC (regulator of cell cycle)
- MPZL2 (myelin protein zero like 2)
- DHCR7 (7-dehydrocholesterol reductase)
- BNIP3 (BCL2 interacting protein 3)
- SCD (stearoyl-CoA desaturase)
- GREM1 (gremlin 1, DAN family BMP antagonist)
- ID1 (inhibitor of DNA binding 1)
- EFNA1 (ephrin A1)
- STOM (stomatin)
- CXADR (CXADR cell adhesion molecule)
- ALDH3A2 (aldehyde dehydrogenase 3 family member A2)
- SNRPG (small nuclear ribonucleoprotein polypeptide G)
- SPP1 (secreted phosphoprotein 1)
- HSP90AB1 (heat shock protein 90 alpha family class B member 1)
- MAL (mal, T cell differentiation protein (MAL blood group))
- TUBB4B (tubulin beta 4B class IVb)
- INHBB (inhibin subunit beta B)
- FASN (fatty acid synthase)
- FGFR4 (fibroblast growth factor receptor 4)
- SSR4 (signal sequence receptor subunit 4)
- RPS9 (ribosomal protein S9)
- SPARC (secreted protein acidic and cysteine rich)
- NDUFA13 (NADH:ubiquinone oxidoreductase subunit A13)
- UQCR10 (ubiquinol-cytochrome c reductase, complex III subunit X)
- UQCR11 (ubiquinol-cytochrome c reductase, complex III subunit XI)
- POLR2I (RNA polymerase II subunit I)

Gene list: BRD-K87904882_chelerythrine chloride_HEPG2_24_h_10_um
